# Tolmetin_A-172

Organism: Homo sapiens
Source: Harmonizome dataset Tahoe Therapeutics Tahoe 100M Perturbation Atlas
Set type: drug perturbation
Association: gene-drug perturbation associations by differential expression of gene following drug perturbation
Measurement: gene expression by RNA-seq

Tolmetin perturbation in A-172 cell line (Tahoe Therapeutics)

Increased expression (100):
FBN1, DCBLD2, SPARC, FNDC3B, MYH9, TNIP1, DST, SOD2, COL1A2, GPC6, DPYSL3, ATP13A3, AKT3, NHS, AUTS2, GLS2, CD44, PICALM, COL8A1, FMNL2, SLC8A1, B2M, SBF2, STAT1, PSD3,
USP9X, RICTOR, KIFAP3, ADAM17, COL3A1, UBC, ITGB1, OGA, YWHAQ, HUWE1, ITPRID2, NUCKS1, PRELID2, ANKRD10, ARRDC3, SETD5, PLOD2, DENND5A, ZNF148, ADAR, VCL, NAP1L1, P4HA1, UBE2E1, SSBP2,
SDK1, HNRNPU, SMG1, NEK7, CDH2, CYLD, ABCA1, CTNNA1, RAD23B, MAP4, CAMSAP2, NT5C2, OPTN, TFG, DCAF6, PCGF5, UAP1, PTPRJ, NFE2L1, SRRM2, MBNL2, NAMPT, ATP2C1, KDM6A, FRMD5,
NCKAP1, MEF2A, XPO1, TSC22D2, EIF2AK2, SPTBN1, CDC73, GNGT1, LCOR, BNIP3L, AFDN, SFTPA2, SEMA3C, WTAP, WDFY3, RNF145, ZC3H11A, UBE2E2, TRIM22, FSD1L, ADAM19, MLLT10, KDM3A, IFIH1, WAC

Decreased expression (100):
- IGFBP3 (insulin like growth factor binding protein 3)
- VIM (vimentin)
- CDH13 (cadherin 13)
- AKAP12 (A-kinase anchoring protein 12)
- PODXL (podocalyxin like)
- COL5A1 (collagen type V alpha 1 chain)
- ADAMTS6 (ADAM metallopeptidase with thrombospondin type 1 motif 6)
- HSPA5 (heat shock protein family A (Hsp70) member 5)
- HSP90B1 (heat shock protein 90 beta family member 1)
- SLC39A11 (solute carrier family 39 member 11)
- EGFR (epidermal growth factor receptor)
- ABI3BP (ABI family member 3 binding protein)
- SERPINE1 (serpin family E member 1)
- TRIO (trio Rho guanine nucleotide exchange factor)
- TPM4 (tropomyosin 4)
- SIPA1L3 (signal induced proliferation associated 1 like 3)
- SLC38A1 (solute carrier family 38 member 1)
- NDRG1 (N-myc downstream regulated 1)
- CSTB (cystatin B)
- GAPDH (glyceraldehyde-3-phosphate dehydrogenase)
- CCND1 (cyclin D1)
- RPS6KA2 (ribosomal protein S6 kinase A2)
- LOX (lysyl oxidase)
- ABL2 (ABL proto-oncogene 2, non-receptor tyrosine kinase)
- DGKG (diacylglycerol kinase gamma)
- CACNA2D3 (calcium voltage-gated channel auxiliary subunit alpha2delta 3)
- FN1 (fibronectin 1)
- S100A6 (S100 calcium binding protein A6)
- LMNA (lamin A/C)
- DLG1 (discs large MAGUK scaffold protein 1)
- FLT1 (fms related receptor tyrosine kinase 1)
- RABGEF1 (RAB guanine nucleotide exchange factor 1)
- CAVIN1 (caveolae associated protein 1)
- HS3ST3A1 (heparan sulfate-glucosamine 3-sulfotransferase 3A1)
- CANX (calnexin)
- HLA-B (major histocompatibility complex, class I, B)
- ARHGEF10 (Rho guanine nucleotide exchange factor 10)
- DCLK2 (doublecortin like kinase 2)
- RRBP1 (ribosome binding protein 1)
- ITGA3 (integrin subunit alpha 3)
- EFNA5 (ephrin A5)
- MDM2 (MDM2 proto-oncogene)
- PRKAG2 (protein kinase AMP-activated non-catalytic subunit gamma 2)
- P4HB (prolyl 4-hydroxylase subunit beta)
- ZMYND8 (zinc finger MYND-type containing 8)
- PTMA (prothymosin alpha)
- GADD45A (growth arrest and DNA damage inducible alpha)
- KCNQ5 (potassium voltage-gated channel subfamily Q member 5)
- ANKRD30B (ankyrin repeat domain 30B)
- TMSB10 (thymosin beta 10)
- AHNAK2 (AHNAK nucleoprotein 2)
- MSI2 (musashi RNA binding protein 2)
- SYTL3 (synaptotagmin like 3)
- RNF168 (ring finger protein 168)
- FTL (ferritin light chain)
- HM13 (histocompatibility minor 13)
- F3 (coagulation factor III, tissue factor)
- S100A10 (S100 calcium binding protein A10)
- ULK1 (unc-51 like autophagy activating kinase 1)
- THBS2 (thrombospondin 2)
- LIMS1 (LIM zinc finger domain containing 1)
- LOXL2 (lysyl oxidase like 2)
- SORBS2 (sorbin and SH3 domain containing 2)
- LRRFIP1 (LRR binding FLII interacting protein 1)
- SASH1 (SAM and SH3 domain containing 1)
- BTG1 (BTG anti-proliferation factor 1)
- PBX3 (PBX homeobox 3)
- VDAC1 (voltage dependent anion channel 1)
- LDHA (lactate dehydrogenase A)
- FLNB (filamin B)
- PLXNA2 (plexin A2)
- SLFN5 (schlafen family member 5)
- MRPS6 (mitochondrial ribosomal protein S6)
- IGFN1 (immunoglobulin like and fibronectin type III domain containing 1)
- GDF15 (growth differentiation factor 15)
- AGAP1 (ArfGAP with GTPase domain, ankyrin repeat and PH domain 1)
- IRF2BP2 (interferon regulatory factor 2 binding protein 2)
- BACE2 (beta-secretase 2)
- MAPKAP1 (MAPK associated protein 1)
- S100A11 (S100 calcium binding protein A11)
- TM4SF1 (transmembrane 4 L six family member 1)
- LOC112694756 (uncharaterized LOC112694756)
- FRMD4A (FERM domain containing 4A)
- MYADM (myeloid associated differentiation marker)
- GTF2IRD1 (GTF2I repeat domain containing 1)
- PRKRIP1 (PRKR interacting protein 1)
- BHLHE40 (basic helix-loop-helix family member e40)
- ACER3 (alkaline ceramidase 3)
- RND3 (Rho family GTPase 3)
- MACF1 (microtubule actin crosslinking factor 1)
- LMAN1 (lectin, mannose binding 1)
- TPT1 (tumor protein, translationally-controlled 1)
- DOCK5 (dedicator of cytokinesis 5)
- RPLP1 (ribosomal protein lateral stalk subunit P1)
- HLA-E (major histocompatibility complex, class I, E)
- MARCKS (myristoylated alanine rich protein kinase C substrate)
- RPS27 (ribosomal protein S27)
- CD99 (CD99 molecule (Xg blood group))
- CMIP (c-Maf inducing protein)
- CDPF1 (cysteine rich DPF motif domain containing 1)
